# BRD-A13122391_16-HYDROXYTRIPTOLIDE_SW948_6.0_h_0.08_um

Organism: Homo sapiens
Source: Harmonizome dataset LINCS L1000 CMAP Signatures of Differentially Expressed Genes for Small Molecules
Set type: small molecule perturbation
Association: gene-small molecule associations by differential expression of gene following small molecule perturbation
Measurement: gene expression by L1000 assay

Increased expression (70):
1060P11.3, ADD3, ADIRF, AEBP1, ALDH5A1, ANKRD10, ARG2, ASPN, CCL5, CCNA1, CDC50B, CDH1, CDH11, CEP15, CES1, COL11A1, COL1A2, COL3A1, COL5A2, COL6A2, COL6A3, COX7A1, CPE, CRABP2, CRYBG1,
CSRP2, CXADR, CYP4B1, DGKA, ECM1, ETFA, FGFR3, FHL1, FILIP1L, GPM6A, GSE1, GUSBP3, H2BC8, H3C10, HPGD, HSD17B6, IDH2, IGFBP5, ISG15, ISYNA1, JCAD, LEF1, MMP11, MSMB, MT1M,
NMRK1, NT5E, NTAN1, P4HTM, PDLIM3, PLPBP, POSTN, PPP1R3C, PYCARD, RPS4Y1, STC1, STK10, SULF1, TIMP3, TMSB15A, TNNT1, TP53TG1, TSPAN7, WFDC1, YPEL5

Decreased expression (96):
ADAMTS1, ADRA2A, AMOTL2, ATP1B1, BIN1, CCL2, CCN3, CD36, CDC25A, CDCA4, CDKN1B, CEBPA, CEBPD, CHORDC1, CXCL1, CXCL14, CXCL2, CXCL3, CXCL5, CXCL6, CXCL8, DLK1, DNAJA1, DNAJB1, DNAJB9,
DUSP4, DUSP5, ENDOD1, FHL2, FOSL1, GLIPR1, GPRC5A, GRB14, HERPUD1, HMOX1, HSPA8, IGFBP3, IGHM, IGKC, IGKV1-5, IGKV4-1, IGL, IGLV2-23, JCHAIN, JMJD6, KRT15, LAMB3, LAPTM4B, LDHB, MARCKS,
MARCKSL1, MCL1, MCOLN1, MEGF9, MET, MRPS2, MSL1, MYC, NEDD9, NFIL3, NFKBIA, NNMT, NRIP1, NTRK2, NUP62, NUP98, PARP2, PIK3R1, PLK1, PLK2, POU2AF1, PPP2R2A, PROM1, PTX3, QDPR,
RAPGEF2, RBM25, RIN2, RPL27A, RPL36, S100A6, SCG5, SCGB2A2, SGK1, SLPI, SOX4, SYNCRIP, TCN1, TGFBR2, TIMM13, TIMM9, TLE4, TM4SF1, TNPO1, TXLNA, XBP1
